Gene list: CPC012 A549 6H-BRD-K74797618-10.0
Species: Homo sapiens
Database: Enrichr library LINCS L1000 Chem Pert
Set type: genes differentially expressed after treatment with a drug or compound
Resource: https://clue.io/

Up-regulated or higher (106):
IFI44L, MAP4K1, ATP13A1, KLHL26, BRD3OS, ADH5, NRIP3, PRCP, HNF4G, KAT7, BTNL2, PLCB3, ODR4, ITGBL1, NRG1, FOXC2, IBTK, C5, LSM14A, ADCYAP1, PATJ, UBQLN2, MARS1, TAF6, CD44,
MNAT1, GAPDH, CDC14A, C5AR1, FOSL2, GRIK1, HUNK, XRCC4, AKAP8L, MTHFD2, BCL6, IFNGR1, P4HA2, TRIM13, PHGDH, KIF5C, AFF1, TAF4, CEP170, FBXL12, MELK, WASHC3, SLC37A4, PPP2R2D, KIF18B,
CCL25, HSPH1, KHDRBS3, CFH, ETV2, ERG, EI24, HSP90B1, XK, NPBWR2, HSPA1L, EN1, HTR5A, ENTREP3, DICER1, BSPRY, ATXN2L, C11orf71, SPEN, IL27RA, TERF2IP, PPFIBP1, IGFBP1, PTK2B, HAVCR1,
NREP, KCNQ2, AAGAB, CNOT8, PRY, KDM3A, CEP57, MAP2K2, REG1CP, PROM1, CCND2, DTNA, DPM2, IGHM, COCH, HEMK1, NPM1, CNOT3, AQP1, ARHGAP35, NUP93, EPOR, ZNF586, CCNC, PTPRF,
ARHGAP33, RGS9, ITGA4, APEH, CYP51A1, CHML

Down-regulated or lower (62):
ABCC8, APBB2, ARTN, ASGR1, ATXN7L1, B3GALT1, BIN1, BLNK, BLOC1S1, CAPN1, CASKIN2, CCDC33, CENPM, CHN2, COPB2, CREB1, CYFIP2, DAXX, DCAF6, DCAF8, DLK2, DRAM1, DSP, EGFR, EHD1,
EIF1AX, ELK4, ERAP1, ERG, FDFT1, FKBP4, FZD7, GABRA4, GPAA1, HESX1, HLA-DMA, HLA-DRA, JMJD6, KCND3, KDSR, KIF14, LINC00472, LINC01565, METTL4, NIPSNAP1, NOC2L, OXCT1, PGM1, PIK3R4, POP4,
RAC2, RPAP1, SGF29, TBC1D31, TLE1, TLE6, TNFRSF4, ZC2HC1C, ZSCAN12, ZSCAN16, ZYX, ZZEF1
